Organism: Homo sapiens
Source: Enrichr library LINCS L1000 Chem Pert Consensus Sigs
Set type: genes differentially expressed after treatment with a drug or compound
Resource: https://maayanlab.cloud/sigcom-lincs/#/Download

Up-regulated or higher (248):
ACSM3, AFM, AGT, AHSG, ALB, AMIGO2, ANO1, ANPEP, APOA1, APOA2, APOB, APOC3, APOH, ARHGDIB, ARHGEF40, ARL6IP1, ASRGL1, ATAD2, ATP8B1, AURKA, BAZ1A, BCLAF1, BEX1, BGN, BRCA1,
BRD7, BUB1, BUB3, C3, C8B, C9, CA2, CALHM2, CAST, CBFB, CCNA2, CCND1, CCND3, CCNF, CDC20, CDC25A, CDCA3, CDCA4, CDCA8, CDH11, CDH2, CDK2, CENPE, CENPF, CENPU,
CEP55, CFAP20, CHMP6, CHN1, CKS2, CLEC11A, COL10A1, COL2A1, CPB2, CPS1, CRIP2, CRP, CYP2E1, CYP3A4, CYP3A7, DDX21, DEFB1, DKK1, DLGAP5, DLK1, DPP8, DUSP6, EFHD1, EIF5A, EIF5B,
ELOVL2, ENG, ERLIN1, ESR1, EXO1, EXOSC9, EZR, F9, FBP1, FGA, FGB, FGL1, FJX1, FOXL2, FTO, FUBP1, GAS1, GATM, GC, GINS2, GLIPR1, GOLGA8A, GRB14, GREB1, GTSE1,
HACD2, HAL, HHEX, HJURP, HMGB2, HMMR, HNRNPA3, HNRNPD, HNRNPM, HOXC10, HOXC6, HSD17B2, HSPA1A, HSPA8, ID2, ID3, IFIT1, IGFBP1, IGFBP5, IL13RA1, ISYNA1, ITIH1, ITIH2, ITIH3, JPT1,
KIF11, KIF15, KIF18B, KIF20A, KIF23, KIFC1, KLF10, KPNA2, KRT19, KRT23, KRT7, LAMP5, LBR, LIMS1, LMO2, LONP2, LSM6, MAMLD1, MARCKSL1, MAT2A, MCUB, MDK, MIS18A, MKI67, MMP11,
MUC16, MYBL1, NAV3, NCALD, NCAPH, NEIL3, NEK2, NES, NET1, NOLC1, NPY1R, NR2F2, NR2F6, NRGN, NUP62, NUP93, NUSAP1, OGFOD1, ORM1, PA2G4, PABPC4, PARP2, PBK, PBX3, PDGFC,
PEG3, PGR, PLIN3, PLK1, POLE2, POLG2, PPIH, PPP3CA, PRC1, PRPF4, PRR11, RBM3, RGCC, RGS4, RPS26, RPS4Y1, RRM2, RUFY3, SCGB1D2, SCGB2A1, SCGB2A2, SEC14L1, SERPINA1, SERPINA3, SERPINA5,
SERPINA6, SERPINA7, SERPINC1, SFPQ, SHCBP1, SKP2, SLC24A3, SLC2A10, SLF2, SPA17, SPC25, SPINK1, SPON1, STAR, STIL, SUV39H1, TACC3, TCF4, TCP1, TDP1, TFDP1, TM4SF4, TMPO, TNC, TPRKB,
TPX2, TRAM2, TRIM14, TSC22D2, TSPAN5, TTR, TUBB2A, TUBB3, TUBB4B, UBE2C, UBE2S, UBR7, UCP2, UGT2B28, UGT2B4, UPK1B, UTP11, VAMP8, VRK1, WT1, ZBTB18, ZNF721, ZYX

Down-regulated or lower (247):
ABCC1, ABHD4, ACKR1, ACKR3, ACSL3, ADAMTS1, ADIPOQ, AGAP1, AKR1B1, AKR1C1, AKR1C2, AKR1C3, ALDH1A3, ALDH2, ALDH3A1, ALDH3A2, ALOX5AP, ANK2, ANKRD10, ANOS1, ANXA3, APOD, AQP3, ARG2, ARNT2,
ASAH1, ASNS, ATF3, ATP11B, BASP1, BCL2A1, BHLHE40, BMP2, BNIP3, BNIP3L, BTN3A3, C1QA, C1QB, CBLB, CCL18, CCL19, CCL20, CCN3, CCNG2, CCR7, CD163, CD2, CD3D, CD52, CD69,
CDKN1A, CEMIP, CFD, CHI3L1, CHRDL1, CHST2, CKM, CLEC2B, CLEC7A, COCH, COL9A2, CREBL2, CSRP2, CST7, CTSH, CXCL10, CXCL11, CXCL13, CXCL9, DCLK1, DDIT4, DEPP1, DES, DHCR24, DNAJA3,
DRAM1, DSP, DUSP4, DUSP5, DYRK3, EFNB2, EIF1AY, EIF2AK3, ENO2, ENPP4, EPB41L3, EPHX1, ERBB4, ETS2, FABP4, FADS1, FADS2, FGL2, FHL1, FOSL2, FOXO4, G6PD, GABARAPL1, GCLC, GEM,
GFPT2, GGH, GIMAP6, GNPDA1, GPC4, GPNMB, GPX3, GSTP1, GZMA, GZMB, HBP1, HEBP1, HMGCR, HMGCS1, HMOX1, IARS2, IDH1, IDO1, IER3, IFITM1, IGFBP6, IL2RB, IL32, INSIG1, INSIG2,
ISG20, ITGAM, ITK, ITM2A, JAG1, JCHAIN, KCNJ15, KDM3A, KLF5, KLHL24, KRT14, KRT15, KRT5, LAMB3, LAMP3, LARP6, LGALS8, LGR5, LIMCH1, LPAR6, LPCAT1, LPIN1, LSS, LTF, LY96,
MAFB, MAOA, ME1, MSMO1, MSRB2, MXI1, NAMPT, NDFIP1, NDRG1, NEFH, NFE2L3, NFIL3, NMRK1, NPC1, NPC2, NUPR1, OLFM4, OPTN, P2RY14, P3H2, PCOLCE2, PCP4, PDGFRL, PERP, PFKM,
PFKP, PGAM1, PGD, PGGHG, PHKA1, PHYH, PIK3IP1, PKIG, PKP1, PLA2G15, PLA2G2A, PLPP3, PLTP, PMP22, PNMA2, PPL, PRDX4, PRF1, PRUNE2, PSAP, PTGER4, PTGS2, PTPRM, RAB9A, RBPMS,
RGS1, RTN2, S100A11, S100A2, SAMSN1, SC5D, SCD, SCPEP1, SDCBP, SELL, SERPINI1, SESN1, SIK1, SLA, SLC1A1, SLC25A36, SLC39A14, SLC7A11, SLC7A5, SLC7A8, SQLE, SQSTM1, STAM, STC1, STK26,
STK38L, SYNM, TARP, TFPI, TNFAIP6, TNFRSF10B, TNFRSF9, TNIP1, TNNC1, TNS1, TP63, TPP1, TRIB1, TRIM16, TSC22D3, TSPAN4, UPP1, VEGFA, VGLL4, WBP2, WFDC2, XCL1

Set: NU-1025
